GSE80098,GSE80366_0_v_2_progesterone_human
Homo sapiens, Harmonizome dataset RummaGEO Drug Perturbation Signatures

cells t47d sicontrol 12 hours rnaseq type er+/pr+ cell models line er/pr status drug 10 nm hormone exposure time breast cancer vs cells vehicle 12 hours rnaseq type er+/pr+ cell models line er/pr status drug hormone exposure time breast cancer (RummaGEO, )

Study: GSE80098, GSE80366
Link: https://rummageo.com/term-search?q=GSE80098,GSE80366
Set type: drug perturbation
Association: gene-drug perturbation associations by differential expression of gene following drug perturbation
Measurement: gene expression by RNA-seq

Decreased expression (6):
CCT5, HNRNPAB, NOLC1, SLC20A1, STC2, THBS1
